Gene list: Tgfbeta-Prmt5-Mep50 H4 Arginine Coupled GSE80182 1
Species: Homo sapiens
Database: Enrichr library RNAseq Automatic GEO Signatures Human
Study: GSE80182
Set type: genes differentially expressed between conditions of a GEO RNA-seq study

Up-regulated or higher (250):
ABCA1, ABCA3, ABR, ABTB3, ACTR1A, ADGRA2, ADGRG1, AHNAK, AHNAK2, AKR1B1, AKR1B10, ALDH1L2, ANLN, ANXA3, AP1S3, AP2B1, AP3S1, APH1A, ARF6, ARL6IP1, ARNT2, ARPC1A, ARRB2, ARSJ, ASNS,
ATL3, ATP10A, ATP2B4, ATP5MC1, AXL, BCAT1, BIRC5, BTG2, BZW1, C12orf75, CA12, CADM1, CALM3, CAMK2N1, CAMKK1, CAV1, CAV2, CAVIN1, CBFB, CBS, CCDC80, CD24, CDC20, CDC42EP3, CDCA8,
CDH17, CDH2, CDH4, CEBPG, CIT, CKAP2L, CKB, CLDN2, CNN3, COL12A1, COL18A1, COL3A1, COL4A1, COL4A2, COL5A1, COL6A1, CORO1C, CPLX2, CPNE1, CPPED1, CRYBG1, CSRP1, CYBRD1, CYFIP2, CYP26B1,
DARS2, DCBLD1, DCLK2, DDIT4, DDX6, DDX60L, DEK, DPYSL3, EEF1A1, EEF1A2, EFNB2, EGFR, EIF3C, ELFN2, ELK3, ELOVL2, EPHB2, EPRS1, ETS2, FAF2, FERMT2, FLNB, FOSL2, FOXK2, FOXP1,
FRMD4A, GALNT10, GARS1, GLI3, GLO1, GNG12, GNG4, GPD1L, GPT2, HAS3, HJURP, HMGA2, HMGB2, HMGB3, HNF4A, HNRNPUL1, HNRNPUL2, HPGD, HSP90B1, IGF2BP2, IL4R, IMPDH2, INSYN2B, ITGA3, ITGBL1,
ITPK1, JADE2, JAG1, JPT1, KIAA1549L, KIF20A, KIF26A, KIRREL1, KLF13, KRT80, LACTB, LBH, LGALS1, LMNB1, LOXL2, LPCAT1, LRRC75A, LTBP4, MAP7, MAPK6, MARK2, MCU, MELTF, MGAT5B, MLPH,
MORC4, MTHFD2, MTMR1, MTPN, MTSS2, MYADM, MYBL1, MYOF, MYRF, NAV1, NAV2, NEURL1B, NFIB, NHS, NIBAN1, NRG1, NRP2, NT5E, NTRK3, NUPR1, OAT, OGFRL1, PACS1, PFKP, PHGDH,
PHLDB2, PKP4, PLCE1, PLEK2, PLEKHA7, PLK2, PLOD2, PLS3, PMEPA1, PRELID1, PRP4K, PSAT1, PTK2, PTMA, PTPN14, PTPRF, RASSF2, RBMS2, RCC2, RGS2, RHOBTB3, RIN2, RNF157, RPL22L1, RPL3,
RSL24D1, RYK, SEMA3E, SEMA4B, SEPHS1, SEPTIN7, SERPINE2, SETD7, SH3RF1, SKI, SLC16A2, SLC2A1, SLC44A1, SLC7A7, SMC4, SPDL1, SRGAP2B, SRGAP2C, ST3GAL1, ST6GAL2, STC2, STK39, SYBU, TAX1BP3, TBL1XR1,
TGFB1, TGFBI, THAP12, TLCD4, TMED5, TMEM141, TMTC3, TNFAIP8, TP53, TPM1, TPM4, TPX2, TUBB3, TXNDC12, TXNDC5, UACA, VGLL3, VIM, VLDLR, WDFY1, WIPF1, WWTR1, XPOT, ZFP36L1, ZNF367

Down-regulated or lower (250):
ACAT2, ACSS2, ADAM10, ADAM23, AGFG1, AGTPBP1, AHR, AKAP12, AKIRIN1, AKR1C2, AKR1C3, AMOTL1, ANKRD30A, ANKRD33B, ANKRD52, ANXA1, ANXA10, AREL1, ARHGAP23, ASPH, ATP2B1, BAMBI, C3, CASTOR3P, CBX6,
CCDC34, CCND1, CCND3, CD46, CD55, CDC25A, CDR1, CEP290, CES1, CETN2, CFH, CHML, CHMP1B, CLU, CP, CPEB4, CREBL2, CXADR, CYB5B, CYP24A1, CYP4F11, CYP51A1, DAPK1, DAZAP2, DCP2,
DHCR24, DHCR7, DICER1, DIXDC1, DKK1, DNAJC16, DNHD1, DOCK5, DTX4, DUSP16, DUSP3, DUSP4, EAF1, EBP, EDN1, EIF4EBP2, ELF3, EPB41L1, EPDR1, EPHA3, ERO1B, ERRFI1, ETV4, FARP2, FASN,
FDFT1, FDPS, FGA, FGB, FGD6, FGL1, FHL1, FLRT3, FMN1, FNDC3A, FNDC3B, FOXC1, FRK, GABARAPL1, GAN, GJA1, GLA, GLIS3, GLP2R, GNAI1, GPRC5A, GPX2, GREB1L, GULP1, HEXIM1,
HIPK3, HMGCS1, HPD, HSPA1A, HSPA2, HSPH1, IDH1, IDI1, IER3, IL18, INSIG1, INSL4, IRS1, ITGAV, JUP, KDM5B, KIF3A, KRT10, KRT18, KRT4, KRT8, KYNU, LCOR, LGALS8, LGR4,
LIF, LMO7, LRRC58, LRRC8B, LSS, MAFK, MAP2, MAVS, MFAP3, MIGA1, MINDY2, MMGT1, MRPL17, MSMO1, MTARC1, MTMR9, MVD, MYEOV, NAMPT, NCEH1, NCOA3, NFIL3, NHSL3, NOTCH3, NR2F2,
NR4A1, NSDHL, NTN4, NTS, OAS1, OPN3, OSGIN2, OTUD4, PANK3, PCID2, PCSK9, PDE4D, PDK4, PDLIM5, PEG10, PELO, PERP, PGRMC1, PHLDA1, PIEZO1, PIP5K1A, PLA2G4A, PLEKHH2, POMK, PPME1,
PPP2R1B, PPTC7, PREPL, PRSS23, PTAR1, PTGS2, RAB5IF, RASSF9, RBM20, RBM24, RBMS1, RCN1, RDH11, RPN2, RTN4RL2, S100P, SAR1A, SC5D, SCAMP5, SCARA3, SEC62, SEMA3A, SFT2D2, SIK2, SINHCAF,
SIPA1L2, SLC16A4, SLC2A3, SLC38A2, SLCO2B1, SMARCC1, SNX12, SPP1, SPTY2D1, SQLE, SQSTM1, SRGN, SSR1, STK4, TCIM, TDG, TDP2, TEAD1, TENT5A, TFPI, TFPI2, TFRC, TGFBR3, TM4SF4, TMEM64,
TMSB4X, TNFRSF21, TNPO1, TOB1, TP53BP1, TSC22D2, TTC17, TXNRD1, UBE2Z, UHMK1, UNC13A, UNC5D, USP53, USP9X, VEGFC, VPS37A, VPS54, WDR77, WEE1, XPO4, YIPF6, YWHAG, ZBTB41, ZFAND5, ZRANB2
